KLHL9
Homo sapiens, CM4AI KOLF21J CRISPRi Gene Perturbation Atlas, Harmonizome

Up-regulated genes (210):
AVPR1B, PPP1R3G, PRSS55, PRRT1B, SYPL2, TMOD4, BSN, PAX5, CTRC, CCR6, RHAG, HNF4A, PARVG, TLR4, RUMY1, CHRM4, MLH1, KLK6, ARHGEF38, BTLA, FNDC9, CDKN2B, CIDEA, MS4A15, RGPD4,
HTR4, TMEM275, ISLR2, EMCN, PCDHGA4, CYP2C19, KCNK3, ACOT1, NASP, TEX9, BCKDK, PCDHGA11, AMN, FOXA1, ANXA2R, PRDM8, HAO2, FDPS, COX8C, WNT8B, SIX3, CD27, C12orf56, GATD3, SSTR1,
A3GALT2, RAB11FIP5, SLC22A16, P2RY13, PAN3, TYSND1, PADI1, WFDC5, RPL23, ERVFRD-1, AP4B1, HAPLN1, RHCG, TNFRSF10A, LGSN, SPMAP2L, SCIN, CCL5, PDZK1IP1, NR0B1, S100B, GDA, DMRT1, KLK4, RNF225,
CALHM1, GPR37L1, EGR4, ZP2, LIAT1, FAM229A, POSTN, NT5DC4, HPR, TBXT, IDS, ZNF575, OR52H1, CHST7, TNK1, P2RY8, MX1, MNX1, OR2AT4, EPHA3, DDX53, GRIN1, APOBEC3A, COL17A1, MAP7,
FOXR1, LRRTM2, C1orf232, CELA2A, SIX6, DRD3, ZXDC, CHRNA9, NUTM2F, SCARF2, TAF3, DHRS9, SERPIND1, TMIE, DSG1, RAX, CD38, ZNF438, SHH, ECHDC3, ALPG, PVRIG, C11orf58, ZNF324B, EPO,
LOXL4, DCAF12L2, SPEGNB, PCP2, EPHA5, OR2D2, AREG, ATG9B, ALOX5AP, MYLK2, PGR, ATP2B3, PMIS2, CASZ1, SETD6, FOSB, ZBTB24, TMTC1, HGSNAT, GPR22, PDCD1, PRDM7, TMEM132D, OLAH, SLC25A41,
TEX38, NLRP1, KCNF1, LY6G6C, TUBA3D, TDRD1, HES7, MKNK1, GPR149, GPR179, KRT17, TMEM52B, TIRAP, GOLGA6B, SLPI, PPA1, CCL27, ARK2N, PASD1, ATP8A1, CHRNB3, CHRM5, TPPP2, ZNF721, ACOT4,
POMT1, LSAMP, NLRP5, GRINA, TLCD3A, FURIN, KLK11, FGFR4, ICAM5, RRAGB, RASGRP4, RGS21, C3orf22, ZNF556, DMBX1, SRPK3, VPS33B, HSF5, LRRC32, FRK, RUFY4, EIF3CL, FAM181B, MDP1, MEOX1,
GOLGA6L4, LMO2, GPAT2, TSPAN16, PRSS22, NPIPA9, NDUFA10, VSX1, OIP5, MRGBP
